FANCI
Homo sapiens, Harmonizome dataset CM4AI KOLF21J CRISPRi Gene Perturbation Atlas

Fanconi anemia, complementation group I. The Fanconi anemia complementation group (FANC) currently includes FANCA, FANCB, FANCC, FANCD1 (also called BRCA2), FANCD2, FANCE, FANCF, FANCG, FANCI, FANCJ (also called BRIP1), FANCL, FANCM and FANCN (also called PALB2). The previously defined group FANCH is the same as FANCA. Fanconi anemia is a genetically heterogeneous recessive disorder characterized by cytogenetic instability, hypersensitivity to DNA crosslinking agents, increased chromosomal breakage, and defective DNA repair. The members of the Fanconi anemia complementation group do not share sequence similarity; they are related by their assembly into a common nuclear protein complex. This gene encodes the protein for complementation group I. Alternative splicing results in two transcript variants encoding different isoforms. [provided by RefSeq, Jul 2008] (NCBI Entrez Gene Database, 55215)

Set type: gene perturbation
Association: gene-gene perturbation associations by differential expression of gene A following perturbation of gene B
Measurement: gene expression by RNA-seq

Increased expression (275):
C7orf78, TMEM176A, MAGEA2, CD160, RALYL, BTLA, TMEM151A, UPB1, RIMBP2, WDTC1, ZBTB42, ADTRP, SLC25A45, GJB5, PRICKLE2, SPINK1, MS4A6E, GPR6, SRR, SIX1, COL20A1, ALB, PDE6C, SLC6A3, FAM167A,
MS4A4E, OR52H1, IZUMO3, PTX3, AADACL3, SLC15A5, LRG1, UBA7, RGPD1, ZNF324B, F9, SYCE3, SPINK14, GNRHR, KRT77, TRPC5OS, RASSF6, MYO1H, CLEC14A, RPEL1, C2orf80, MGARP, XCL1, GABRA1, FAM86B2,
SPINT3, ALPK2, HCRTR2, FBLN5, FAM221B, UBE2U, CA4, SFTPB, PCDH8, HCST, ETV2, ANKRD42-DT, C2orf72, AANAT, PNLIPRP2, VN1R2, ADGRG3, GOLGA6L10, HTRA4, ELOVL3, ESCO2, SPRR2F, MLN, C20orf202, LPIN3,
GPX2, OPRM1, NOTCH2NLB, NPIPA6, SMIM35, LHFPL7, MUCL3, ALKAL1, PIERCE2, CARMIL3, DNAAF8, G6PC1, CCDC9B, UCMA, AVPR1A, GIPR, LMNTD1, GRAP, CHRD, IRF7, TUBA3E, MAP1LC3C, PTPRQ, PCDHA7, ZNF436,
EFHB, OR2A5, PLCXD3, FPR3, FPR2, FPR1, CCR6, TMEM235, OR8G1, ABO, GATA1, FAM107A, HNF1A, LGSN, FGFBP1, VCX3B, C7, CACNG2, CCR3, MYH15, TMEM233, ZNF99, CARD6, ACE, CHIT1,
STAB1, FSHR, FOXP2, ITGAL, KLK3, KLK5, SHOX2, CTXN2, PLA2G4B, RAD51AP2, SLC17A8, TMIGD3, NTSR1, RIPPLY2, IER5L, ITGB2, ABCB1, PRSS55, SPEF1, NIM1K, RAB40A, CERS3, TDRD10, LAIR1, SSC5D,
TEX19, CD52, CLEC4C, LMOD2, POU2AF1, TMEM131, INHA, KLHL41, FAM163A, EBLN1, CNGB3, CER1, TNR, ARR3, SMIM23, GRIN3B, DNAJC12, TIGD3, PCDHGA3, NMUR1, ENO4, C10orf105, FXYD2, KRTAP13-4, DBH,
SLC38A8, NYX, CD226, ICAM4, FAM81B, SNAP91, TSHR, PRDM1, FOXS1, SLC22A6, CFAP53, CYP4A22, SLC10A5, CCDC87, PCDHGA12, BHLHA15, TMEM81, WNT5A, CFAP126, CD27, ZNF534, AKR7A3, WBP2NL, ARMCX6, PLCD4,
ADGRD1, PENK, PLGLB1, OTOP2, WFDC10A, TMEM86B, GATAD1, RIBC1, ADRA1D, LYZL1, FLRT3, LY6G5C, GALNT15, NAT16, RGS4, RBFOX1, MROH6, ZEB1, DCUN1D4, ENTPD1, MBTPS2, PRRT1, BTK, NFKB2, ARHGEF15,
ARL13B, RBM4B, SMAD9, SLC34A2, DENND2D, MAFA, ATP1A4, PDE9A, CLCC1, SEMA3F, ZBTB41, PABPC1, C11orf65, CACHD1, RBM17, TMEM248, ZNF79, RABL2B, MSL2, TYK2, DECR1, KIF3A, CLN8, USP36, PDIA5,
ABHD17A, DPF1, ZNF57, LRRC4C, SCARA3, TLN2, CTBP1, STAT1, TMEM106A, SFT2D3, OPN3, MED26, JPH1, POMT1, STC1, DPP4, KXD1, SIGMAR1, XPO1, RHOB, ZBTB45, DHRS7B, CDH2, SPECC1, LRRCC1

Decreased expression (125):
- MID2 (midline 2)
- PANO1 (proapoptotic nucleolar protein 1)
- KLF16 (KLF transcription factor 16)
- DKK2 (dickkopf Wnt signaling pathway inhibitor 2)
- CLPTM1L (CLPTM1 like)
- DNMT3A (DNA methyltransferase 3 alpha)
- RPS13 (ribosomal protein S13)
- SFN (stratifin)
- SLITRK4 (SLIT and NTRK like family member 4)
- ESCO1 (establishment of sister chromatid cohesion N-acetyltransferase 1)
- PDGFRL (platelet derived growth factor receptor like)
- WDR31 (WD repeat domain 31)
- PCDHB15 (protocadherin beta 15)
- S1PR1 (sphingosine-1-phosphate receptor 1)
- SLC5A2 (solute carrier family 5 member 2)
- ITIH4 (inter-alpha-trypsin inhibitor heavy chain 4)
- PGAM4 (phosphoglycerate mutase family member 4)
- FBXO8 (F-box protein 8)
- TGFB3 (transforming growth factor beta 3)
- BIRC5 (baculoviral IAP repeat containing 5)
- CLEC19A (C-type lectin domain containing 19A)
- ECEL1 (endothelin converting enzyme like 1)
- CHCHD1 (coiled-coil-helix-coiled-coil-helix domain containing 1)
- HYAL1 (hyaluronidase 1)
- LONRF2 (LON peptidase N-terminal domain and ring finger 2)
- SMDT1 (single-pass membrane protein with aspartate rich tail 1)
- STOML1 (stomatin like 1)
- MUC6 (mucin 6, oligomeric mucus/gel-forming (gene/pseudogene))
- KISS1R (KISS1 receptor)
- SPN (sialophorin)
- TMEM150C (transmembrane protein 150C)
- LRRK2 (leucine rich repeat kinase 2)
- CRHR2 (corticotropin releasing hormone receptor 2)
- IL1A (interleukin 1 alpha)
- SLC45A1 (solute carrier family 45 member 1)
- C1orf74 (chromosome 1 open reading frame 74)
- SCUBE2 (signal peptide, CUB domain and EGF like domain containing 2)
- LINGO3 (leucine rich repeat and Ig domain containing 3)
- PTGR3 (prostaglandin reductase 3)
- PLPP7 (phospholipid phosphatase 7 (inactive))
- ADAP2 (ArfGAP with dual PH domains 2)
- INSYN2B (inhibitory synaptic factor family member 2B)
- NBPF14 (NBPF member 14)
- GPNMB (glycoprotein nmb)
- SEMA3B (semaphorin 3B)
- RBM46 (RNA binding motif protein 46)
- RPL14 (ribosomal protein L14)
- PHLDA1 (pleckstrin homology like domain family A member 1)
- SRP9 (signal recognition particle 9)
- ACRV1 (acrosomal vesicle protein 1)
- FBXO24 (F-box protein 24)
- NPIPB12 (nuclear pore complex interacting protein family member B12)
- MYEOV (myeloma overexpressed)
- YIPF4 (Yip1 domain family member 4)
- TDRD3 (tudor domain containing 3)
- CDK2AP2 (cyclin dependent kinase 2 associated protein 2)
- CENPB (centromere protein B)
- RHBDD1 (rhomboid domain containing 1)
- GNG7 (G protein subunit gamma 7)
- OCIAD2 (OCIA domain containing 2)
- B9D2 (B9 domain containing 2)
- KRT18 (keratin 18)
- COX5A (cytochrome c oxidase subunit 5A)
- ACOT13 (acyl-CoA thioesterase 13)
- PRMT1 (protein arginine methyltransferase 1)
- ASPNAT (aspartate N-acetyltransferase)
- GFRA2 (GDNF family receptor alpha 2)
- TMEM59L (transmembrane protein 59 like)
- MPC1 (mitochondrial pyruvate carrier 1)
- SPR (sepiapterin reductase)
- DHRS2 (dehydrogenase/reductase 2)
- ACADS (acyl-CoA dehydrogenase short chain)
- MAP3K15 (mitogen-activated protein kinase kinase kinase 15)
- CCNB1 (cyclin B1)
- IP6K1 (inositol hexakisphosphate kinase 1)
- CDK15 (cyclin dependent kinase 15)
- NID2 (nidogen 2)
- DNAI3 (dynein axonemal intermediate chain 3)
- NMT1 (N-myristoyltransferase 1)
- SLC13A4 (solute carrier family 13 member 4)
- RPS19 (ribosomal protein S19)
- MRPS11 (mitochondrial ribosomal protein S11)
- SMS (spermine synthase)
- IARS2 (isoleucyl-tRNA synthetase 2, mitochondrial)
- POU5F1B (POU class 5 homeobox 1B)
- BLMH (bleomycin hydrolase)
- SLC25A5 (solute carrier family 25 member 5)
- RPS6KB2 (ribosomal protein S6 kinase B2)
- H2AZ1 (H2A.Z variant histone 1)
- ZNF468 (zinc finger protein 468)
- ZNF773 (zinc finger protein 773)
- SPTLC3 (serine palmitoyltransferase long chain base subunit 3)
- FAM234B (family with sequence similarity 234 member B)
- DVL3 (dishevelled segment polarity protein 3)
- NDUFA8 (NADH:ubiquinone oxidoreductase subunit A8)
- TRAF1 (TNF receptor associated factor 1)
- RAB3A (RAB3A, member RAS oncogene family)
- PRR19 (proline rich 19)
- TEDC1 (tubulin epsilon and delta complex 1)
- MBD2 (methyl-CpG binding domain protein 2)
- METTL8 (methyltransferase 8, tRNA N3-cytidine)
- PPFIBP1 (PPFIB scaffold protein 1)
- TUT1 (terminal uridylyl transferase 1, U6 snRNA-specific)
- TAF1 (TATA-box binding protein associated factor 1)
- MIF (macrophage migration inhibitory factor)
- B4GALT1 (beta-1,4-galactosyltransferase 1)
- TP53I11 (tumor protein p53 inducible protein 11)
- RBBP4 (RB binding protein 4, chromatin remodeling factor)
- TBCCD1 (TBCC domain containing 1)
- TRRAP (transformation/transcription domain associated protein)
- MRPS12 (mitochondrial ribosomal protein S12)
- ZFP1 (ZFP1 zinc finger protein)
- N4BP2L2 (NEDD4 binding protein 2 like 2)
- BIVM (basic, immunoglobulin-like variable motif containing)
- PTCD3 (pentatricopeptide repeat domain 3)
- TSLIG3C (tRNA splicing ligase complex subunit 3C)
- ABCF3 (ATP binding cassette subfamily F member 3)
- PLEKHA3 (pleckstrin homology domain containing A3)
- CENPV (centromere protein V)
- ATP5MC2 (ATP synthase membrane subunit c locus 2)
- CCDC93 (CCC complex scaffolding subunit CCDC93)
- DTD1 (D-aminoacyl-tRNA deacylase 1)
- IFNAR2 (interferon alpha and beta receptor subunit 2)
- ACP1 (acid phosphatase 1)
- ULK3 (unc-51 like kinase 3)
